Cell-Permeable Stapled Peptide Coactivator GSE108308 3
Homo sapiens, Enrichr library RNAseq Automatic GEO Signatures Human

Study: GSE108308
Set type: genes differentially expressed between conditions of a GEO RNA-seq study

Up-regulated or higher (250):
ABAT, AC240274.1, ADAMTS9, ADAT2, ADCY9, ADRA2A, ADRB1, AIRIM, AK9, ALG8, AMD1, AMFR, AMMECR1, AMZ1, ARMCX3, ATP11A, ATP13A3, B4GALT1, BACE1, BCL11B, BCL2, BRIP1, BTBD8, C12orf43, C5AR2,
C6orf132, CA12, CALM1, CAP2, CBFA2T3, CCDC117, CCDC88C, CCND1, CD47, CDON, CENPP, CHD1, CHD9, CRKL, CTR9, CUEDC1, CXCL12, CXXC5, CYP1B1, DDX10, DDX20, DDX21, DKC1, DNAJC2, DOP1A,
E2F6, ECE1, EEIG1, EGR3, ELF1, ELF3, ELOVL2, EML5, EMX1, ERN1, ETS2, FARP1, FBXO32, FKBP4, FLNB, FLYWCH1, FOS, FOSL2, FOXC1, FOXO3, GAB2, GADD45B, GNL3, GPHRA, GPR85,
GREB1, GRHL2, GRIP2, HAUS1, HEATR1, HEG1, HES1, HEY2, HS3ST3B1, HSPB8, IER3, IER5L, IFITM10, IGFBP4, INHBB, INO80B, INO80E, IRS2, IRX2, ITGA2, ITGB1P1, ITPK1, JAK2, JARID2, KAZN,
KBTBD6, KCNC1, KCNK15, KCNK5, KCNK6, KDM7A, KLF4, LMCD1, LONRF2, LRRC37A, LTO1, LYAR, MAK16, MAP3K1, MAP3K8, MAX, MED13L, MERTK, MESP1, METRNL, MEX3A, MIDEAS, MLPH, MPPED2, MSX2,
MXD1, MYB, MYBL1, MYC, MYOF, NAV2, NBPF1, NHERF1, NHSL1, NMD3, NOL8, NOM1, NOP14, NOP56, NOS1AP, NPIPB3, NR2F2, NRIP1, OGFOD1, OLFM1, ONECUT2, ONECUT3, P2RY2, PARD6B, PAXBP1,
PDCD11, PDGFA, PDP2, PEX11A, PGR, PKIB, PLIN5, PMM2, PNN, POLR1B, POLR1G, PPM1K, PPRC1, PPTC7, PRAG1, PRICKLE2, PTP4A1, PUM2, RAB30, RAB37, RABEP1, RAPGEFL1, RARA, RASGRP1, RESF1,
RET, RETREG1, RGPD6, RGS16, RHOBTB1, RNF223, RP11-507K12.1, RP11-64B16.2, RPL13AP3, RRBP1, SACK1A, SDC3, SEMA3B, SEMA3G, SFI1, SH3BP5, SIAH2, SLC16A6, SLC20A1, SLC22A5, SLC25A24, SLC25A25, SLC25A36, SLC26A2, SLC2A1,
SLC6A6, SLC7A2, SLC7A5, SLK, SMAD7, SNAI1, SNX24, SOS1, SOX4, STC1, STC2, SVIL, TASOR2, TBC1D3L, TBX2, TET2, TEX14, TFAP2C, TFF1, THBS1, TIFA, TIPARP, TMED8, TMEM186, TNFRSF10A,
TOB1, TPD52L1, TPM1, TRIM27, TSKU, TSR1, TWNK, UGCG, USP35, USP36, VASN, VEGFA, WDR43, WDR45B, WNK1, WWC1, XBP1, XPC, ZBTB40, ZC3H7A, ZNF501, ZNF703, ZNG1A, ZPR1, ZSWIM6

Down-regulated or lower (250):
ABCC5, AC092881.1, ACOT8, ACTB, ACTG1, AGGF1P10, AGPAT1, AMIGO2, AMOTL2, ANKRD50, AP1M2, APMAP, APOLD1, ARL4A, ARL4C, ATP5MC1, ATP5ME, ATP6V0C, B4GALT4, BBS10, BCAR1, BCL9L, BTBD8, BTG1, C11orf96,
C12orf57, CBLB, CBX2, CBX8, CCL5, CCNG2, CCT7, CD63, CD81, CD9, CDIPT, CHMP4A, CHTF18, CITED2, CLDN4, COMMD7, COMT, COX7A2, COX8A, CSRNP1, CXCR5, DAQB-143M3.10, DCPH1, DDB1, DDIT4,
DDR2, DEPP1, DEXI, DKK1, DPM3, EEF1A1, EMD, ENC1, EPPK1, ETFA, FAM110B, FBXL3, FHIP2A, FIRRM, FOXA1, GATA3, GCNT1, GID8, GLCCI1, GPAA1, GPATCH2, GPRIN3, GRAMD2B, GRN, GUK1,
H2AC19, H2AZ1, H3-3B, H4C14, H4C3, HEXIM1, HILPDA, HMGA1, HSPA1A, HSPB1, ID1, ID2, ID3, IER5, IKZF2, IP6K2, IRF2BPL, ITPRIPL2, KCTD2, KMT5C, KRT10, KYNU, LDOC1, LRATD1, LRFN5,
LSM2, LURAP1L, LYPD3, MAGED1, MBOAT7, MCL1, MICOS13, MIF, MLF2, MORF4L1, MRNIP, MRPS26, MT-CO3, MTA1, MTCH1, MYADM, MYBL2, NDUFA1, NDUFB1, NDUFB8, NDUFS3, NEU1, NFKBIA, NFKBIZ, NME2,
NPHP3, NR4A2, NRAS, NUDT4, NVL, OAS3, OCIAD1, PATZ1, PCBP1, PCDH10, PCDH9, PDCL, PDP1, PGAM1, PHLDA3, PIK3IP1, PIK3R3, PLEKHF2, PLK2, PMFBP1, PMP22, PNRC1, POLR3H, PRMT5, PRR15L,
PSMB5, PTBP1, PTER, PTPN3, PTPN4, PWWP3B, PYCR2, RAB27B, RALGPS1, RASSF5, REL, RGPD5, RND3, RNF144B, RNF43, ROMO1, RP11-124L9.2, RP11-134F2.7, RP11-619A10.1, RP11-791G16.2, RP11-80H18.3, RPL10A, RPL12P42, RPL18, RPL27,
RPL29, RPL35, RPL3P4, RPL7A, RPL8, RPLP0, RPRM, RPS10, RPS12, RPS16, RPS18, RPS2, RPS29, RPS5, RPS7, SACK1B, SAT1, SEC11A, SEC14L1, SEC61B, SERPINH1, SESN2, SGSH, SHISA5, SIVA1,
SLC12A2, SLC39A1, SLC66A3, SLC6A14, SLC9A1, SLITRK6, SMAD6, SMIM11, SOCS2, SOX2, SPACA6, SPATA13, SPTSSA, SRR, SSR4, ST8SIA4, STIMATE-MUSTN1, SUN2, TAX1BP3, TC2N, TENT5A, TFAP2A, TGFB3, TLE1, TMED9,
TMEM150C, TMEM179B, TMEM256-PLSCR3, TNFRSF11B, TNFRSF12A, TPI1, TRMT1L, TSC22D1, TSPAN17, TTC8, TTC9, TUBA1B, TXNIP, UBALD2, UBE2C, UBE2S, UPK3BL1, UQCRH, VAV2, VMP1, ZFAND5, ZFP36L2, ZNF217, ZNF606, ZNF839
